SA-102042
Homo sapiens, Enrichr library LINCS L1000 Chem Pert Consensus Sigs

Set type: genes differentially expressed after treatment with a drug or compound
Resource: https://maayanlab.cloud/sigcom-lincs/#/Download

Up-regulated or higher (248):
ABCC4, ACACA, ACSL5, ACSM3, ACTA2, ACVR1B, ADGRL2, ADIRF, AGR2, AKR1C2, AKR1C3, ALCAM, ALDH1A1, ALDH1A2, ALOX15B, ANK2, ANXA11, AOC1, APEX1, AQP9, ATP6V1D, ATP9A, AZGP1, B4GALT5, BCL2A1,
BDH1, BEX1, BHMT, BSG, C5AR1, CA9, CALML3, CAVIN2, CCL20, CD248, CD36, CDH11, CEACAM1, CFI, CIT, CKS2, CLEC2B, CLIC1, COL3A1, COL5A1, COL5A2, COLEC12, COMMD9, CPA3, CRABP2,
CTSZ, CXCL14, CYB5A, CYP1B1, CYP4B1, DAD1, DAPK1, DDAH2, DDR2, DHRS3, DKK1, DLK1, DOK5, DPYD, DPYSL3, DTX4, EFEMP1, EIF1AY, EIF2AK1, EIF3E, ELF3, EMX2, EPHA3, EPS8L1, ERLIN1,
ESD, ESRP2, EYA1, F5, FABP5, FAM162A, FAT4, FBN2, FGB, FGF13, FKBP10, FKBP1B, FLRT3, FOXF1, FRZB, FSTL1, GASK1B, GDE1, GDF15, GJA1, GLB1L2, GLO1, GSN, GSTT1, GTF2H5,
HAS2, HEBP2, HMG20B, HNMT, HOXB5, HOXB6, HSDL2, HSPA8, HSPD1, ICA1, ICAM1, IFI27, IFI44L, IFIT2, IFITM1, IFNGR2, IGF2BP3, IGFBP2, IMPA2, ITGAE, ITGBL1, JAM3, KCNE4, KCNJ15, KCNJ2,
KDM5D, KLK6, LAGE3, LAMA4, LASP1, LBH, LDB2, LGALS3BP, LIMCH1, MECOM, METTL9, MFAP2, MGP, MIOS, MME, MMP19, MPC2, MRPS16, MSMB, MX2, NDN, NEFH, NFATC3, NFE2, NINJ2,
NOP53, NUDT1, NYNRIN, OAS1, OLFML3, P3H2, PCGF2, PCOLCE, PDGFD, PDGFRA, PDLIM1, PELI1, PFDN5, PGAM1, PGC, PIP4K2B, PLA1A, PLAAT3, PLBD1, PLCB1, POLR1D, POSTN, PPBP, PPIC, PRSS23,
PSMA1, PSMB3, PSMB5, PTGIS, PTP4A3, PTPN13, PTX3, RAB11FIP1, RAB25, RBM47, RBPJ, RCBTB2, RGS4, RGS5, RHOBTB1, RIPOR2, RNASE1, RPA3, RPP30, RPS4Y1, RXRA, SAMSN1, SCD, SERPINB3, SERPINF1,
SFTPA2, SINHCAF, SLC12A7, SLC15A2, SLC16A1, SLC7A8, SLIRP, SLIT2, SPG21, SPINK1, SPOCK1, SPON2, SRC, SRPX2, STX3, SULF1, TACSTD2, TARP, TBL1XR1, TESC, TFF3, THBS1, THBS4, THY1, TLR4,
TMBIM6, TMED10, TMEM47, TMPRSS2, TP53, TPBG, TPD52L1, TREM1, TSPAN6, TSPAN8, TUBB, TWIST1, TXN, UNC13B, VNN1, VTI1B, WIF1, WLS, ZNF544, ZNF552, ZNF586, ZNF91, ZNHIT3

Down-regulated or lower (249):
ABCG2, ABHD3, ADAMDEC1, ADAMTS1, ADAT1, ADCY1, ADCY9, ADH1B, ADI1, AGT, ANOS1, AOX1, APBA2, APOBEC3B, APOD, ARHGAP29, ARHGEF18, ARMCX1, ARNT2, ASAH1, ASAP2, ATF3, ATMIN, AXL, BMI1,
BTG3, C1QB, C3, CA2, CAV1, CBS, CBX7, CCL19, CCN1, CD40, CDC25B, CDCP1, CDK5R1, CEP135, CFD, CHGA, CHGB, CHST15, CLDN1, CLEC10A, CLGN, CLIC4, COG2, COL6A2, CPB1,
CTNND2, CXCL10, CXCL13, CXCL5, CXCL9, DGKZ, DHTKD1, DLD, DNAJC6, DNMT1, DOCK4, DSG2, DST, DUSP5, ELANE, ENTPD4, EPN2, F13A1, FCER1G, FCGBP, FEZ1, FHL1, FOSB, G0S2, G3BP1,
GAS6, GCG, GHR, GPATCH8, GPM6B, GPX3, GRAMD2B, GREM1, GRIA2, GSDME, HDGFL3, HGS, HHEX, HIGD1A, HLA-DQA1, IL10RA, IL6R, INSM1, IRS1, ITGA3, ITGAV, JCHAIN, KCNJ16, KCNK3, KLF2,
KRAS, KRT14, KRT15, KRT17, KYNU, L1CAM, LAMC2, LCN2, LPIN1, LTF, LY75, LYZ, MAGEF1, MAMLD1, MAN2A1, MAPKBP1, MATN2, METRN, MFAP5, MICAL1, MICB, MLXIP, MPRIP, MT1E, MT1F,
MT1H, MT1HL1, MT1X, MTF2, MYBL1, NBPF10, NCAM1, NCAN, NCK2, NID2, NMNAT2, NPTXR, NR3C2, NR4A1, NR4A2, NRIP1, OBSL1, OLFM4, OLIG2, ORC6, PADI2, PAEP, PAPSS2, PCDH9, PCSK1,
PDE4B, PEG10, PGBD5, PHLDA2, PHLPP1, PIEZO1, PIK3CD, PIK3R1, PILRB, PIP, PIP5K1B, PLA2G15, PLAU, PLLP, PMP22, POLR2K, PON2, POU2AF1, PPFIA1, PROM1, PSMD2, PTGER4, PWWP3A, PXDN, RAP1GAP2,
RASGRP1, RBPMS, RCAN1, REEP1, REEP5, RGCC, RGS1, RHOBTB3, RNF167, RNF6, RRM2, RTN1, S100A13, S100A8, SAMD4A, SCG5, SERPINB7, SFRP1, SGCE, SGK1, SHC1, SIK1, SLC25A32, SLC25A4, SLC26A2,
SLC30A1, SLC39A14, SMC1A, SMC3, SNAI2, SOCS2, SORBS1, SPHK1, STC1, STX1A, SUSD4, SUSD6, SYNJ1, TARDBP, TATDN2, TCIRG1, TCTA, TFAP2C, TFF1, TFPI2, TIGAR, TMEM158, TMEM255A, TMEM45A, TMOD1,
TNC, TOB1, TRIB1, TRPS1, TSEN2, TSPAN13, TSPYL2, TUBA4A, UBE2E1, UBE3C, UBP1, USP22, UST, VAMP1, VAMP2, VAMP8, VPS13C, WIPI1, XPO7, XYLT1, ZCCHC14, ZG16, ZNF318, ZYX
